Set: CPC018 HEPG2 6H-parthenolide-10.0
Species: Homo sapiens
Database: Enrichr library LINCS L1000 Chem Pert
Set type: genes differentially expressed after treatment with a drug or compound
Resource: https://clue.io/

Up-regulated or higher (57):
- PLSCR3 (phospholipid scramblase 3)
- CCNA2 (cyclin A2)
- ADH5 (alcohol dehydrogenase 5 (class III), chi polypeptide)
- ZNHIT1 (zinc finger HIT-type containing 1)
- IFNA2 (interferon alpha 2)
- ERLIN1 (ER lipid raft associated 1)
- C5 (complement C5)
- ZNF84 (zinc finger protein 84)
- ZRSR2 (zinc finger CCCH-type, RNA binding motif and serine/arginine rich 2)
- CALM1 (calmodulin 1)
- PHGDH (phosphoglycerate dehydrogenase)
- GCAT (glycine C-acetyltransferase)
- ZNF839 (zinc finger protein 839)
- PSMB10 (proteasome 20S subunit beta 10)
- SQOR (sulfide quinone oxidoreductase)
- PSMA7 (proteasome 20S subunit alpha 7)
- ETHE1 (ETHE1 persulfide dioxygenase)
- BBX (BBX high mobility group box domain containing)
- SMC1A (structural maintenance of chromosomes 1A)
- CDKN2A (cyclin dependent kinase inhibitor 2A)
- ERG (ETS transcription factor ERG)
- CBLL1 (Cbl proto-oncogene like 1)
- CSNK1G1 (casein kinase 1 gamma 1)
- ERAP1 (endoplasmic reticulum aminopeptidase 1)
- APOE (apolipoprotein E)
- ABCA5 (ATP binding cassette subfamily A member 5)
- SCP2 (sterol carrier protein 2)
- ICAM1 (intercellular adhesion molecule 1)
- FN1 (fibronectin 1)
- P4HTM (prolyl 4-hydroxylase, transmembrane)
- TLCD3A (TLC domain containing 3A)
- H3C8 (H3 clustered histone 8)
- ENTPD6 (ectonucleoside triphosphate diphosphohydrolase 6)
- CGGBP1 (CGG triplet repeat binding protein 1)
- ELAC2 (elaC ribonuclease Z 2)
- NMRK1 (nicotinamide riboside kinase 1)
- POLR1HASP (POLR1H antisense, pseudogene)
- ECD (ecdysoneless cell cycle regulator)
- ZYX (zyxin)
- ZPBP (zona pellucida binding protein)
- DDR1 (discoidin domain receptor tyrosine kinase 1)
- LSM14A (LSM14A mRNA processing body assembly factor)
- ZNF79 (zinc finger protein 79)
- GADD45B (growth arrest and DNA damage inducible beta)
- ZNRF4 (zinc and ring finger 4)
- ZNF862 (zinc finger protein 862)
- PTK2B (protein tyrosine kinase 2 beta)
- ABHD5 (abhydrolase domain containing 5, lysophosphatidic acid acyltransferase)
- DDX3X (DEAD-box helicase 3 X-linked)
- ZSCAN12 (zinc finger and SCAN domain containing 12)
- ZSCAN16 (zinc finger and SCAN domain containing 16)
- ZNF93 (zinc finger protein 93)
- GYG2 (glycogenin 2)
- ACTL8 (actin like 8)
- ZP2 (zona pellucida glycoprotein 2)
- ZZEF1 (zinc finger ZZ-type and EF-hand domain containing 1)
- EPB41L2 (erythrocyte membrane protein band 4.1 like 2)

Down-regulated or lower (72):
- AARS1 (alanyl-tRNA synthetase 1)
- ADAMTS7 (ADAM metallopeptidase with thrombospondin type 1 motif 7)
- ADCY9 (adenylate cyclase 9)
- ADK (adenosine kinase)
- ADSL (adenylosuccinate lyase)
- ALDH9A1 (aldehyde dehydrogenase 9 family member A1)
- ALDOA (aldolase, fructose-bisphosphate A)
- APMAP (adipocyte plasma membrane associated protein)
- ARID4B (AT-rich interaction domain 4B)
- ASB4 (ankyrin repeat and SOCS box containing 4)
- ATP6V1C1 (ATPase H+ transporting V1 subunit C1)
- CA4 (carbonic anhydrase 4)
- CAPN9 (calpain 9)
- CAPNS1 (calpain small subunit 1)
- CASP1 (caspase 1)
- CAV1 (caveolin 1)
- CCDC81 (coiled-coil domain containing 81)
- CLEC1B (C-type lectin domain family 1 member B)
- COG7 (component of oligomeric golgi complex 7)
- COL4A3 (collagen type IV alpha 3 chain)
- CSF2RA (colony stimulating factor 2 receptor subunit alpha)
- CTTN (cortactin)
- DLEC1 (DLEC1 cilia and flagella associated protein)
- DNAH6 (dynein axonemal heavy chain 6)
- DOCK6 (dedicator of cytokinesis 6)
- DPT (dermatopontin)
- EHD2 (EH domain containing 2)
- ELAVL4 (ELAV like RNA binding protein 4)
- EPS15 (epidermal growth factor receptor pathway substrate 15)
- HAB1
- HDAC6 (histone deacetylase 6)
- HLA-DRA (major histocompatibility complex, class II, DR alpha)
- HSPG2 (heparan sulfate proteoglycan 2)
- IFT74 (intraflagellar transport 74)
- IGF1R (insulin like growth factor 1 receptor)
- IGSF3 (immunoglobulin superfamily member 3)
- INF2 (inverted formin 2)
- IQCH (IQ motif containing H)
- IQSEC3 (IQ motif and Sec7 domain ArfGEF 3)
- JMJD7 (jumonji domain containing 7)
- KLK13 (kallikrein related peptidase 13)
- KRT31 (keratin 31)
- MAPKBP1 (mitogen-activated protein kinase binding protein 1)
- MOG (myelin oligodendrocyte glycoprotein)
- MTCL1 (microtubule crosslinking factor 1)
- NPAS2 (neuronal PAS domain protein 2)
- NPEPL1 (aminopeptidase like 1)
- NPRL3 (NPR3 like, GATOR1 complex subunit)
- NRSN2 (neurensin 2)
- NRTN (neurturin)
- OXA1L (OXA1L mitochondrial inner membrane insertase)
- P2RY13 (purinergic receptor P2Y13)
- P2RY14 (purinergic receptor P2Y14)
- PKLR (pyruvate kinase L/R)
- PPIB (peptidylprolyl isomerase B)
- PPID (peptidylprolyl isomerase D)
- PTPN13 (protein tyrosine phosphatase non-receptor type 13)
- REEP4 (receptor accessory protein 4)
- RPA1 (replication protein A1)
- RREB1 (ras responsive element binding protein 1)
- SKP1 (S-phase kinase associated protein 1)
- SPAG7 (sperm associated antigen 7)
- SYTL2 (synaptotagmin like 2)
- TAF6 (TATA-box binding protein associated factor 6)
- TAX1BP1 (Tax1 binding protein 1)
- TCF3 (transcription factor 3)
- TEAD3 (TEA domain transcription factor 3)
- TGM1 (transglutaminase 1)
- TGM2 (transglutaminase 2)
- TIMM9 (translocase of inner mitochondrial membrane 9)
- WSB1 (WD repeat and SOCS box containing 1)
- ZFAND5 (zinc finger AN1-type containing 5)
